Organism: Homo sapiens
Source: Harmonizome dataset Tahoe Therapeutics Tahoe 100M Perturbation Atlas
Set type: drug perturbation
Association: gene-drug perturbation associations by differential expression of gene following drug perturbation
Measurement: gene expression by RNA-seq

Increased expression (100):
IGFBP3, FAM20C, SCD, SRGAP1, PCBP2, GRB10, CAMK1D, AGAP1, ABCA1, AKAP12, EFNA5, RAI14, TRIO, NHS, SMAD3, PTK2, ITPR1, SLC5A3, ZEB2, KANSL1, PYGL, AOPEP, ETV6, BHLHE40, LOXL2,
PFKFB3, HNRNPU, FAM13A, SETD5, DENND1A, RAB8B, FMNL2, MTSS1, HIVEP2, CSGALNACT1, RNF145, SEPTIN9, AKAP13, RERE, PFKP, ITCH, RNF24, RUNX1, CDC73, YEATS2, RICTOR, KYNU, ZNRF1, BMERB1, WAC,
MYO1B, MEF2A, MINDY2, PALM2AKAP2, NFATC2, ESYT2, CD55, RPS18, SHB, RUNX2, SVIL, ADD3, NEDD4L, EPS8, ATP13A3, BACE2, LAMC1, TGM2, PDGFC, RPL3, MAFK, LHFPL2, FNDC3B, ARHGAP5, NGLY1,
SGIP1, PICALM, PITPNC1, HTRA3, IL1RAP, NRG1, DST, PIAS2, ZNF609, SEMA4B, BIRC6, SLC44A1, BMPR2, MRPS6, SNTB1, PTGIS, PFKFB4, HERC4, LRRC8C, DLGAP4, CEP250, UBE2H, ZBTB1, SSH2, UBR5

Decreased expression (100):
GAPDH, VIM, TMSB10, HSP90B1, UBC, HSPA5, MT2A, FTL, CXCL8, P4HB, TPT1, CD44, RPLP1, PDIA3, IER3, RPL23, B2M, TIMP1, PTMA, PABPC1, RAB1A, NDRG1, PKM, NAP1L1, RPS8,
ENO1, RPLP0, DDIT3, RPLP2, POTEF, LDHA, RPS24, CALR, TM4SF1, MAP4K4, TFPI2, RPL32, ASPH, MARCKS, SLC38A2, RPS12, RPS19, RPS27A, RAB27B, RPL19, TXNRD1, ACTG1, SERPINE1, IFI6, KLF6,
RPS6, RPL9, RPL37, TMSB4X, TMEM263, HSP90AA1, IFI16, LMAN1, RPL28, CDCP1, RPL12, EIF3B, S100A10, CCNI, PFN1, RPS29, HSP90AB1, SOS1, MAP1LC3B, RPL35A, DCBLD2, RPL37A, RPS3, S100A6, RPS11,
RPS21, RPL7A, DTNA, CALU, LOC112694756, IL6ST, PDIA4, YWHAB, RPL34, PNRC1, EIF4A1, GOLGA4, TAX1BP1, NUCKS1, ACTR2, NCOA7, AHNAK, ARL6IP1, RPS23, JUN, EMP1, ATP2A2, PHLDA1, HLA-A, ABL2

Gene set: Methotrexate_NCI-H1792
Methotrexate perturbation in NCI-H1792 cell line (Tahoe Therapeutics)
